MAPK13 knockdown 96h HA1E
Homo sapiens, Enrichr library L1000 Kinase and GPCR Perturbations

Set type: genes differentially expressed after knockdown, knockout, mutation or overexpression of the named gene
Resource: https://clue.io/

Up-regulated or higher (300):
NT5M, MFAP1, RNF185, RUNX2, ZNF696, SPTLC2, NCKIPSD, LCP2, GTPBP1, ALDOC, MAP2K7, SSX7, GLB1, FFAR3, MTNR1B, GNAT1, MSH3, MLXIPL, ST3GAL2, NOP14-AS1, BAIAP3, S1PR2, CCDC33, GPR45, IKBKE,
PIDD1, CADM4, S100A12, OASL, ZMAT5, FABP1, NR6A1, KIF24, SNAPC2, ITGB3, NOSIP, CCDC40, KCNJ9, ZNF362, SYNJ2, GRTP1, CYP11B2, AMH, NR1I2, DDR1-DT, MASP2, TADA3, KCNAB3, TMEM222, CFAP410,
NOS2, INPP5J, CHRNB3, CXCL2, FLJ20712, KANSL3, STAG3L4, DLX6, JRKL, GNAI1, KLHL35, KCNH4, GPR39, CCL7, NPFFR1, NCDN, IKZF1, MAPK11, ADRA1A, ATP2B3, TTLL3, OR2F1, DIS3, GPSM3, MGAT5,
LINC02249, CDH15, CDKAL1, PAK1, CAPN10, ARMC9, THTPA, AFDN, TDRD1, HSPE1, NMI, LFNG, MYCNOS, ACOT11, CYP2A7P1, LOC730227, SLC22A14, DPF1, ADAMTS7, APRT, ZBTB1, HGC6.3, SAA3P, ZNF287, LOC79999,
GOLGA2P5, CNNM2, PRDM8, GBX1, MAP2K5, CRYBB3, CHRNA4, SP2, ASIP, INSRR, XRCC1, MYL10, KDSR, EIF4A2, EMX1, CXXC4, ADGRG3, GP9, GPR31, LOC100131532, DSTNP2, OR7E24, MED14, SPATA6L, DNAJC8,
CD226, YES1, ANKZF1, BBC3, ADPRH, CEP250, UTF1, LCMT2, CSDC2, ZFP64, CCDC30, MYOG, TBC1D29P, MPIG6B, KCNK13, LOC100129648, GIPR, HCFC2, RGS12, RYR3, HOXD9, NAPG, RNASEL, RGS14, KLF17P1,
H4C7, C13ORF41, PCDHGA9, BICRA, HLA-DRB4, SMCP, TBC1D22A, EFCAB6, NR5A1, CIB2, TRIM37, RLBP1, KCNC2, BCKDHA, MUC3B, NFKB2, CDKL5, GON4L, GFRA2, CRYGB, EML3, OR3A2, DSTYK, SMPD1, PNPLA6,
S100A4, FRS3, CCDC134, PAK6, CRHR1, TBX4, SEMA7A, PCNX2, CFAP74, EDA2R, PPY2P, CEACAM3, PCDHA10, TULP1, ARHGEF38, UNC119, DNAH2, VPS26C, IST1, PDIA2, LOC100506571, CD1E, TUBB7P, TLR6, SLIT1,
YY2, ZNF274, NPC1, F2RL3, LRFN3, CDKL2, SLC19A4P, FAM186A, PRKCG, APAF1, GPR135, DLX4, DYRK1A, CROCC, SRRT, TNFRSF13B, TBX19, ADGRD2, FETUB, APBA1, SEMA4F, ARHGEF12, GPR107, DIO3, INPP5E,
DNAJC15, DLGAP1, BMP10, CST8, SEC31B, GHR, FAM76A, RAX, CPLANE2, FFAR2, GOLIM4, ZNF771, ATP9B, ECE1, SENP6, FAM66D, SHANK2, TBKBP1, TEX28, URB1, CACNA1B, GET1, SARDH, NKX2-5, BFSP2,
LRCH4, L3MBTL1, ELAC1, BCL2, AIP, CRIP1, CCT8L2, KLK14, CCDC87, INCENP, DOK3, CASP9, ODZ3, HDAC6, VWA7, IFNA2, MAP3K13, FOXB1, MAL, PIN4, SERGEF, LOXL2, PLA2G2E, FLJ13224, JPH2,
GLE1, SLC12A4, AAMP, NOX3, KCNA2, LOC284244, E2F1, ALKBH4, ST8SIA5, C3orf36, TRPC7, SLC34A1, RALGPS1, CDKN2D, TONSL, FNDC11, PKNOX1, FAM163A, MTTP, EPO, PDPR, ZFTRAF1, TLL2, UBOX5, TSR3

Down-regulated or lower (300):
DRD3, MYH15, RABEPK, C2CD2L, VPS45, RFTN1, ZNF74, PLEKHA8P1, DIAPH3, KLHL18, GOLGA1, TUBGCP5, PRR5L, YBX3, RPE, LZTR1, ACOX1, MORC1, CCDC121, ADAM18, GP6, CCNT2, NUP85, REPS1, TRAIP,
C5AR2, CDKN2A-AS1, SORCS3, TRIP11, GSTM2, ADGRV1, OLFML1, CHAT, CELA2B, C10orf95, CBY1, THOC5, DVL3, RPS29, GRK3, TUBA3C, H2AC15, TES, GYPE, LSM5, LRAT, DTWD1, HERC3, MLLT10, PLA2G2F,
TIMM23, CNGB3, MFAP2, AOC4P, COL19A1, RPS6, TIGD6, ALPP, MRPS18C, NVL, ZNF32, PRKAB2, PPIL2, MMP26, MSX2, SMAD9, NACA, EFCAB11, CCNB1, MGC4859, TRMO, BBS7, BRD7P3, STMN3, LARP4B,
ZNF234, RPL27, FAM204A, MYO5A, HSD17B3, ELK4, LOC100507619, RAB40AL, KIF1C, EBF2, FASTKD4, TXNRD2, FGF3, PFN1, YARS2, PPP2R5A, TRIM46, GNRH1, GUCY2D, RPL7, FGF8, TCF12, IGFBP7, ATP6V1G2, OXR1,
LOC729799, PDE6A, KRAS, RPLP0, FOXN1, TMLHE, APC, SMG6, IL12B, IFNA6, NTSR1, RAPGEFL1, ERBB3, ITGB1, KCNQ4, ADAM7, TBX1, HES2, MAPK13, SNX3, RPS4Y1, ZBTB7C, CTDSPL, MROH9, RPSA,
ALKBH1, RPS27, RARS2, LOC100287387, GTF2A1, ZNF613, PSG3, OR1E1, SIGLEC6, RFX3, GABRG3, MON2, PXDN, CHML, SCN7A, TTC27, BTG4, USP15, PCYT1A, ZNF41, PYCR3, IL9, HTR6, ADRA1D, ACADVL,
RPL10, COL4A1, STAMBPL1, SCCPDH, TRADD, EXD2, ENOX2, ARHGEF26, LDHAL6B, IRX4, RORB, STK38, NIPAL2, FBLN2, DCAF17, UBIAD1, RAD51, LOC51145, KRT37, SLC52A1, PSG2, ATP6V0A2, RPL30, EYA3, ACAT2,
HUWE1, TAGLN, SLC18A1, LHX5, MAST4, HR44, PPP1R3A, PAMR1, FOXE3, HSPA12A, RAB5B, HADHA, NIN, SUPT5H, MID2, POLR1F, SIPA1L3, DESI2, CYTH3, ENTPD2, HEXA-AS1, TASOR2, BMP2K, MTMR3, TAS2R7,
KRT3, DIDO1, PAX9, ASMT, KLF8, ZNF132, ZKSCAN5, DDAH1, AHCTF1, RANBP1, KERA, KRTAP1-3, ACVR2A, ZBTB6, AARS1, ORC5, ATXN3, DHCR7, DNASE2B, INSR, RPL24, TUB, LOC100131298, GRM7, TP53AIP1,
KRT23, SMARCD2, SMAD5-AS1, POU6F1, SYCE1L, TTLL5, RPS14, BTBD7, PTGDR, MYL6, NACA2, ZNF408, TRMT61B, GP2, SNTB2, EMILIN2, SUV39H2, UMPS, SAP30BP, SGCD, GLMN, OPRL1, SCGB2A1, IFT122, PKP3,
ZNF219, ACTR5, CLCN1, F2RL2, RUNX1T1, ZNF117, PDE12, RPL37, GEMIN2, ZNF276, NR2C2, SCMH1, GJA1, METAP2, LOC100130741, ERGIC3, RAB3IL1, SBSPON, ZNF35, SLC66A3, DTX4, EDN1, CLSPN, THNSL1, DNM1L,
RREB1, ELAVL2, FKBPL, PEA15, RAB2A, NDUFAF5, FOXL2, PKD2L2, STUB1, PLAAT2, APOH, ACAP2, ABHD5, YOD1, GAN, BTNL2, FIRRM, TRMT2A, GJA5, RGP1, INVS, LOC1720, PSG4, PTPN21, HUNK
